# CRCGN012_HEPG2_24H:D08

Organism: Homo sapiens
Source: Harmonizome dataset Carcinogenome Chemical Perturbation Carcinogenicity Signatures
Set type: small molecule perturbation
Association: gene-small molecule perturbation associations by differential expression of gene following small molecule perturbation
Measurement: gene expression by L1000 assay

hexachlorocyclopentadiene 20.1 um perturbation at 24 h in HEPG2 (Carcinogenome)

Increased expression (1000):
FBXL12, SQOR, MSRA, UBQLN2, TENT4A, CIAO3, PLP2, IFNAR1, NR1H2, SLC27A3, GHR, SHB, FAIM, H2BC21, IL1B, PTK2B, FCHO1, NOTCH1, CBR1, RFNG, TRAPPC6A, CAPN1, HSPA1A, FUT1, ATP11B,
CEBPD, PIK3CA, CHAC1, PPP1R13B, UBE2L6, ETS1, PRKX, SOCS2, PLA2G4A, CPSF4, GFOD1, TIMP2, SOX2, EDN1, TERT, IPO13, ARL4C, ALAS1, SH3BP5, TSC22D3, TESK1, SMIM40, CBR3, PRKCQ, TRIM13,
LYN, DFFA, STX4, RAB21, DNMT3A, KIFBP, MEST, GADD45A, FZD1, LPAR2, BUB1B, NPDC1, CDC45, ITFG1, PMAIP1, FGFR2, LCN2, PAF1, MMP2, CTSD, HERC6, SPINT1, PRR15L, APOBR, TGFB3,
LOXL1, RTL8A, PTPRK, PTK2, CRELD2, ADGRG1, CCL2, NFKBIE, GPC1, CHST4, TFAP2A, SNX7, STK10, NVL, ZFP36, LIN37, TBXA2R, EPN2, SORBS3, NMU, CAMSAP2, PTGS2, NIT1, PRKAG2, TRIM2,
MAMLD1, WASHC5, ARHGEF9, VAV3, GRB7, GBA3, PRDM14, MOB3B, STAP2, CCNH, RAC2, BAD, BAMBI, COL4A1, ARNT2, SLC16A2, ZBTB3, KIF26B, TES, MAPK12, RIPK4, ZIC3, SNX13, TRHDE, CCNA1,
OXCT1, CYB561, CORO1A, PLA2G2F, PSMB10, ABHD6, ZNF589, MOCS1, PEX11A, RUSC2, GHRH, CTNND1, MUS81, GJB5, MUC1, LOC122526780, GABRA4, AIPL1, PPP2R5E, GRIN2A, NCS1, ISYNA1, NXPH3, GSTZ1, ZBTB48,
DUSP11, DYRK3, KCNA1, MEF2C, TULP3, CSNK1E, UNC13A, IKBKE, CDPF1, RAI14, TDRD12, KL, DLK2, NOL3, LSR, ZNF345, RPS6KA6, CAB39L, PARP6, LMAN1L, DCX, BZW2, C2CD2, ROBO3, HPSE,
IER5, EPS8L1, AJAP1, IGFBP3, PTMS, B3GALT4, PTPRF, PTPN9, FEZF2, SYNDIG1, INA, EFCAB14, HTRA1, ANXA1, ZNF395, ARMCX5-GPRASP2, CPTP, CASP10, GNL1, IQGAP1, FAM246A, CLDN14, SNAPC4, RHBDF1, CA7,
DRP2, GPATCH2L, TBC1D17, DENND1B, ZNF221, PRKCI, FRMPD4, ARHGEF16, SH3GL3, BARX1, PCLO, HSF1, CDC42EP1, FOXF2, TRAPPC14, SLC6A9, DGKA, TCF7L1, MTFR1, MYBL1, SCN2A, RIPK1, SLC27A6, CDK3, ZNF514,
IFT54, RTN2, NMBR, NEUROD1, ZIM3, INSIG1, ZNF235, MAGI2, FKBP4, MAPK7, ERC2, SYP, SORCS3, TAF1C, FGF5, CD9, THSD4, GPR21, RASAL1, EXD3, BAG3, SMNDC1, BAK1, TNFAIP8L2-SCNM1, RBM41,
ZNF154, NHLH1, EFNB3, BACE2, NACAD, KIAA1614, ZKSCAN4, IL25, LRFN3, DNM1, FOXH1, PDE9A, SSTR2, TNFRSF11A, PCK1, TLN1, KCND1, KRT83, CSRNP2, SLC22A2, MYO16, WNT7B, CNOT3, GJD3, E4F1,
IKBKB, OPRK1, KIR3DL1, POLR1D, ELMO3, HEBP1, ZNF623, DCAF4, DNAJC17, NEUROG1, STARD5, MAPK11, MAP3K11, BCO1, PLEKHF1, DNAJB5, TAS2R3, HSPA1B, ARHGEF7, GRIN2B, EVL, SYNGAP1, ARMCX4, KIRREL1, ALX3,
TM9SF3, OPLAH, RGL2, SLC34A1, KCNA10, EMX1, PRRG3, LDOC1, ARHGAP8, EHD2, CACNB3, VGLL1, SEPTIN5, GPR87, ANO2, ZNF500, SPIN2A, SUPV3L1, KCNB1, MUC16, P4HTM, ZNF350, HLX, SIGLEC9, GCNT4,
SLC9A2, PLD2, PDE6H, CAMKV, PPFIA2, TP53BP2, KIAA0408, KCNJ5, STIMATE, DPH2, OR10H3, SLC22A13, PLXNB2, TBX6, PRKG1, KRT32, PTPRU, EXT1, TAB1, FMNL3, SOX18, PARM1, ZNF710, IGFBP5, ST3GAL5,
GHSR, CAMTA2, KCNK5, PTPN4, TP53BP1, MSI1, ZNF141, PSME3IP1, CD200R1, MN1, JHY, SOX3, SPATA7, EPHB1, ARHGEF4, RALYL, RCBTB2, RB1, CSF1, DNAI4, CRMP1, TREH, FAABTP, ACVRL1, HDGFL3,
ZSCAN9, CA4, AP3B2, BHMT, CDC42EP3, RASL11B, EPHA7, NHLH2, ZNF682, NHERF4, ZNF816, TRPV6, PROP1, RASA2, PMM2, CPLX3, OR2C1, PYDC1, AQP8, LRRK1, LOC102724560, PLCH2, EML3, HSPA6, KCNB2,
PRSS16, MPC2, DKK3, RBPJL, BNC1, CACNA1C, ZNF415, GDF3, TMEM35A, NRXN3, TMEM143, SLC28A1, DUSP4, ZKSCAN3, AQP7, ERVMER34-1, TP73, STXBP5L, MAN2C1, AANAT, WDR91, GPRC5D, SLC8A2, C5AR2, NRSN2,
CLEC5A, B3GALT5, ICAM5, PCDH7, PAFAH1B1, DTX2, SIGLEC6, ENTREP2, AKT3, MAST2, ZNF34, ZFR2, PACS1, TAS2R4, RAB43, USP53, BMPR2, SAMD14, WNT6, PRKCE, ACVR2B, MYOF, RNF44, MMAB, RASL10A,
ST18, PRDM12, NNAT, CALM3, THBS3, PCDHGA11, ZNF701, STYK1, BPHL, JCAD, BEST2, DOT1L, ZNF557, NT5E, YIPF3, CEP70, CYP26A1, KRTAP2-3, THAP10, CRYBB1, ZNF225, RAPGEF1, ACTL6B, HAO2, DIPK2B,
DCC, CHKB, SIRPA, VTCN1, UGT1A8, EPN3, PPM1E, IL36R, SARM1, PCDHA6, HCN4, NPR1, TRHR, PTPN7, FGF18, GUCA2B, GTPBP2, BRINP1, ATP2A3, ALG12, ZNF768, SV2A, SLC6A3, NTNG2, TMEM40,
ZNF155, KCNH6, NECAB2, VENTX, ANKRD6, NXPH4, FRMD4A, ZNF362, MMP24, SLCO3A1, COLEC10, TMEM259, P2RY4, AIFM2, PPP6R2, OR2H1, PTPN14, LY6H, EPHA3, PLPPR4, RIC3, OR12D3, POLL, GUCY2F, DGKB,
DMTF1, GRIK4, HECTD3, HHLA1, MOGAT3, ARHGAP22, PDE5A, CALHM2, CKMT1A, IFT27, LOC102725023, LIN28A, PDE1B, IMPG2, ATOSB, POLM, CAMK1D, CALCR, TP53I11, MEAK7, LMBR1L, HTATSF1, MAGIX, NTRK1, PCDHGB5,
ZNF250, ZNF224, MAU2, HABP2, PRDM9, DOCK3, H2BC17, OR10J1, CPSF7, RNF25, PRH1-TAS2R14, KMT2D, KERA, KLF8, ANGPT2, FLT1, AKAP5, GPR63, CETN1, GPR176, FABP6, SPAM1, RGS19, CCDC28A, CC2D1A,
TEX13A, RFX3, ADCY2, RGS20, CLDN17, MC5R, KAT6A, TIMM22, MEIS2, BRME1, CEP41, POU6F2, APOL5, FKBPL, RAPGEF3, SLC30A4, AICDA, NHERF2, SLC17A4, ADCYAP1, HTR1E, TOR1A, RASA3, MAF, VRTN,
IL37, LOC124900193, KCNS3, B3GNT3, INTS1, GPR162, ZDHHC13, KITLG, CRB1, RTL10, MORN1, STC1, ZNF74, NRG1, GNB3, LAMB4, RGL4, S1PR5, DCUN1D4, PPARD, TACR2, CAV1, OR2B2, ZNF180, VN1R1,
AVPR2, MRTFA, LINC02854, HOXB1, CD44, IL1R1, ST8SIA3, KRT12, ROGDI, TAGLN3, FBXL7, RGPD1, PELI1, A4GNT, IVNS1ABP, RPL39L, TPD52L2, CACNA1F, GPR132, CELA2B, RAB11FIP2, WRNIP1, TCIRG1, SHC3, POM121L2,
NMRK1, SLITRK2, EMC10, ACOT11, PODNL1, LRIT1, NRBP1, ADAMTS12, IL1RAPL2, CCDC177, KIAA1549L, LUC7L, GNG13, HTR3B, RBFOX2, TUG1, SEMA3D, NEUROG2, EPHA4, SSTR4, CRYBA4, EXPH5, EML1, POU2F3, FRMPD1,
NPBWR2, NPY4R2, TMEM158, PNLIPRP1, ZNF749, SLC9A3, KIAA0319, HS3ST3A1, GPR85, ZNF215, PICK1, TBX1, SLC20A2, ACVR2A, KHDRBS2, GJB4, REM1, ZNF75D, KLK15, HRK, KANSL1L, DAGLA, NAB2, WDR46, ONECUT1,
OR1E1, PIK3R5, KLK1, SLC15A3, RFPL3, DENND3, THAP7, EID1, GRPR, ZNF112, RTP4, NALF1, CDK10, PTGDR2, LOXL2, IQSEC2, IKZF2, NMUR1, TRPM6, GRM5, TGM5, BSN, FAM234B, TIPARP, GPR50,
RND3, POU4F3, TNFRSF11B, ADRA2B, CHRNG, SYNPO, ZNF223, GNAT1, TBX5, ADAMTS20, KCNMB3, CHRM2, ZNF257, LPCAT4, OR11A1, ZNF324, TAS2R16, PTTG2, TRPC6, P2RX6, POU5F1, NPVF, SLC13A1, ZNF804A, COL8A2,
QTMAN, PGLYRP4, APBA2, CDC42BPA, PCDHA2, VAMP1, BAX, SPSB3, LRRC19, DHX16, OPCML, CDHR5, LMX1B, CCDC85B, AP3M2, RGCC, FRMD4B, PALM, DFFB, KCNE2, AMELY, RARG, SDC1, CEBPZ, CYP17A1,
MC4R, CTBP2, SNAP29, HROB, TMSB15C, PTGIR, SLC1A7, SLC2A11, EPX, LNPEP, NEUROG3, RMDN3, PCDHGA9, NGFR, GDI1, PNMA3, BRINP3, GRAPL, TJP3, GDAP2, MGAM2, OTUB1, P2RX3, CACNA2D1, TRAP1,
PI4KA, FGD1, FGD6, H1-5, FSCN2, LGI2, LGALS13, PARP11, SNCG, TAS2R10, DDR1, CABP1, PGAP4, NGRN, GNAT2, CACNG3, SCN3A, CUBN, ELAVL4, ADCYAP1R1, B3GALT1, KRT3, NDUFB8, R3HCC1L, GRM7,
FSHR, OPRD1, HPS6, BDKRB1, TLR3, EFNA5, SNX27, CHRM5, ZNF549, EDN2, TBC1D30, GABRR1, COPZ2, UBE2Q1, PCDH8, GPR12, PFKFB3, ZNF471, VSX1, DNAJC28, POLR3C, TTYH1, MACO1, SAMD4B, OCM2,
TUT1, ZNF33B, PPP2R3A, USH2A, VEGFA, PGAP1, IMPG1, ZNF132, LPAR6, NR5A1, MMP24OS, TMPRSS5, LZTR1, IDO1, CACNG2, TOP3B, CYSLTR2, FRAS1, GBX2, PLEKHG6, CDH22, NPRL2, CRX, PCDHA9, SERPINB2,
DPYS, BICDL1, RAB36, ZNF286A, JAG2, KCNJ1, PTGER4, FLT4, FGF23, KIR2DL4, RFTN1, SART1, ESR2, KIF5A, PHF13, DENND2D, MSLN, CYP4A11, NIPAL3, ANGPTL2, ELAC1, YPEL5, PKDREJ, MSR1, KCNC4,
TAF5L, PYY, TRANK1, XRCC3, MC3R, KLK8, GALNT14, P3H2, DOC2A, NRIP2, FMO1, EPAS1, SLC5A3, JUN, INSL5, GPR45, CPSF1, SYN3, CALCOCO1, UFD1, PLCB3, CEP162, MKRN3, ZNF205, RHBDL1,
CELSR1, PCDH11X, ELF4, KLHL1, ACE, SCN3B, ITGA5, ATP8B3, PROZ, FGF12, STARD8, USP29, GFM1, ANXA4, CCDC71, AMOTL2, HOXA2, MMP15, RAB25, ZNF778, GJA5, FBXL18, NKX6-1, TEF, LY6G6C,
SDHA, GJA3, WDR73, FAM131B, CHD6, HDAC9, PIK3R3, N4BP3, TAF4B, NALF2, GPR75, KIF24, SYN2, WNT3, GSDMB, SST, CDH8, PTP4A3, CLDN7, MARK1, UNC45A, OPN1MW3, GPRASP1, SEMA3E, MARK2,
AMIGO2, TOX, CENPQ, CLEC10A, ACAN, ZNF93, SLC24A4, MMP13, SLFN12, DOP1B, EFR3B, NOS1AP, EYA3, WDR26, ESM1, DEPDC5, ZNF232, ELOVL4, FUT3, FCN2, ANAPC2, TRO, DPP4, MOK, ZIM2

Decreased expression (860):
ETFB, PPP2R3C, DHRS7, MYC, FASTKD5, UBE3C, PUF60, B4GAT1, CD320, SLC35F2, TIMM9, SNX6, HERPUD1, ANXA7, TCTN1, PSMG1, STMN1, ARFIP2, PCCB, BCL7B, CASC3, ATP6V0B, LBR, GALE, ENOPH1,
LYRM1, EAPP, TRAPPC3, AKR7A2, GLOD4, ZW10, STAMBP, TSEN2, NNT, MRPS16, ANKRD10, ADO, PCBD1, NCK1, G3BP1, CRYZ, LOC124907782, SCAND1, SLC35B1, HDAC2, CDC20, HSD17B11, SKIC2, PGM1, SDHB,
PYCR1, PKIG, TM9SF2, RNASE7, CDK4, CASP3, USP6NL, ASCC3, RNPS1, FBXO7, GDF15, SUV39H1, TCERG1, RPS6KA1, PDIA5, MAP3K4, CDK1, CLTC, ABCB6, UGDH, POLR1A, GAA, LYPLA1, CRTAP, CDK6,
ACOT9, PLEKHJ1, CHPT1, RPIA, LRPAP1, PRCP, ICAM3, CHMP4B, BUD23, FAM216A, GFPT1, PTPN12, TXLNA, C2CD5, CASP7, STAT1, LRRC20, SBNO1, RFC2, STUB1, FKBP3, STK25, PTP4A2, LAGE3, MKRN2,
IBTK, ZDHHC6, SPAG4, NAP1L4, TMCO1, GTF2A2, DHX29, MRPL19, CCNA2, PGAM4, KDM1A, MRPL23, PSME1, SACS, BLMH, MELK, PCM1, UBP1, FIS1, CAPN7, BLVRA, NPC1, POLE2, YTHDF2, LDHD,
JPT1, EIF4EBP1, MLEC, MARCKSL1, PARP1, TWF2, MRPS7, PAFAH1B3, SRSF9, PGRMC1, DCTD, TMEM135, MEAF6, TOMM34, TOP2A, HDAC1, IFRD2, AFG3L2, KDM3A, RBBP4, BNIP3, ELAVL1, HEATR3, TRPC4AP, CD58,
HNRNPH2, PPP1CA, SELENOF, MGST2, LGMN, PEBP1, CTR9, TFB1M, IQGAP2, AAR2, CCT7, BST2, GTF2E2, GTF2H5, GET1, SLC25A4, PPP1R8, KDELR2, NIPSNAP1, DIABLO, NPC2, YTHDF3, HSD17B10, CST3, PRPF39,
MACF1, DSG2, NDUFA1, EED, SNRPF, ACBD3, TBC1D4, SELL, OLA1, GTPBP8, TLE1, ANKRD17, KRT10, KANSL1, WDR43, MNAT1, LOC128031832, TESC, MRPL12, ENDOG, MRPL42, UBE2E1, SRP54, RALB, MBNL3,
TMX1, EPB41L2, TATDN2, PLS1, ABCE1, SEC23A, RNMT, SLIRP, MAGED1, POLG2, IER3, COPB1, SACM1L, SUB1, CHMP6, FTL, BZW1, RBKS, ERH, NAE1, GNPDA1, AGMAT, RPL36AL, UTP20, PXMP2,
UBE2A, WDR1, MAP3K1, PTER, CDC25B, NEDD8, CORO1C, S100A9, MRPS2, FOXO4, SEH1L, PLA2G15, ALDOC, GEMIN2, PLOD3, DENND5A, SHOC2, DYNLRB1, POP5, NUDC, CRLF3, SNAPC1, VAPA, RTRAF, PLIN3,
PMF1-BGLAP, ITGAE, SRPRB, MED28, NUP98, RXYLT1, RHOF, BDH1, SEC13, GNG5, LSM4, OXSM, RPP38, IGFBP1, MPZL1, CEP76, PTGDS, CMC2, MEX3C, COX17, P4HA2, YRDC, GLRX, AASDHPPT, RRAGA,
SNRPG, DECR1, ATOX1, RPS29, CPVL, MARCHF7, PSME2, RPS26, SLC7A5, GMPPA, YTHDF1, NUP43, HNRNPR, UBE2N, BATF3, DENR, ARL6IP4, GPN3, CNIH1, ASF1B, ARPC1A, CEBPA, AKIRIN1, GLB1, IL32,
TGFBR2, PSMD10, SNX17, ATP5MJ, TLCD3A, DCPS, RSAD1, AGA, XPO1, ODAM, ABCF3, THAP12, CDC123, AKR1B10, PTGES3, C1S, PIP4K2B, PRMT3, PIP4K2A, MSL2, ATP1B1, GCSH, ERP29, CD151, POLR2I,
ANAPC5, BTN3A2, HMGCS1, ZNF106, ODF2, WSB2, CCT4, ERBB2, PUM2, PPM1H, COPZ1, APOA1, NFKBIA, SMIM10L1, MBIP, CCT3, MTA1, DNAAF2, HACD3, BLCAP, ZCCHC24, HSF2, MUL1, RHOT1, PRKCZ,
RNF10, SEC61G, ARMCX6, ARCN1, KYAT1, CCP110, NFS1, ZBTB35, APPL1, ASDURF, TMED2, SLC19A2, SLC35A3, ALDH18A1, EIF3I, C4A, UQCC1, B2M, PLOD1, MZT2B, ACTR10, MEMO1, SNRPE, PLK1, PAAF1,
ATP13A2, GRSF1, TIPIN, ENTPD6, DAZAP1, RPLP0, RAN, SERPINC1, NME4, ATP5IF1, TSPAN3, TMEM9B, ABCC2, SYNGR3, MTCH2, GALNT1, ZNF443, ATP5MC1, CCL18, CDC42, JMJD6, SIX1, RPLP1, IFI30, MSX1,
KLC1, RELB, SIAH2, CMPK1, EMID1, SEC61A2, ZNF593, DYNLT3, FHL2, MRPL17, NIP7, SCCPDH, MYCBP, SERPINA3, DDX54, CPNE1, YAF2, QDPR, COMMD3-BMI1, TMEM267, CH25H, UGT2B28, ASPSCR1, SPG21, SCAF8,
DYNC1H1, PHGDH, EIF4E, EMC6, CSE1L, TRAFD1, KLHL21, PLAGL2, FRG1, USP22, RALY, OTUD3, SRMS, VKORC1, NDUFB3, GCFC2, LASP1, ZMYM2, DHRS2, IARS2, SEC23IP, SREK1, FOXJ3, PROS1, ALG6,
NRIP1, BIRC5, SSR1, GMFB, MRPS30, PSMA3, PAICS, SRSF3, DBR1, HMGA2, EIF4H, DUSP3, SMCO4, GTPBP4, RWDD3, UBE2D1, TSPYL1, TIMM13, SNRPC, TOP2B, POLA1, TMOD3, SUZ12, CRY1, FBXO11,
HKDC1, DUSP13A, RGS2, PTPN2, SLC22A3, RFWD3, FGL1, RPS6KA3, CAPZA2, LTF, RBM14-RBM4, PLA1A, TSPAN6, PRPS2, CDKN3, CEP43, PSMB1, RPS27A, ATP5PD, XPO6, ECI2, STX18, GGH, RPL36, POLDIP2,
NOAZFP, C4BPB, PCF11, NCK2, VPS4A, EXOSC9, GABPB1, RPL23A, DTYMK, PSMB3, EDF1, STT3A, TMEM11, ARL6IP1, POLR2G, LOC112694756, INTS13, RPL7, TMED1, COCH, HLTF, RAB22A, RPP40, PEX10, PCK2,
MCTS1, RUVBL1, IGF2BP2, CGRRF1, IPO5, RPS6KC1, TOP1, PPIC, RPL41, RAB5IF, PRNP, UBE2C, ZBTB11, NCOA6, NDUFC1, ZBTB25, SOAT1, ETV4, MICU2, CETN3, SLC39A6, RNFT2, YIF1A, DUS1L, PMPCA,
ANXA6, MPHOSPH9, LANCL2, UBE2NL, LANCL1, RPS27, MTPAP, SAA4, SKP1, HMMR, ZFYVE16, CARS2, AHCYL1, HAS2, RNF220, RPAP3, DSN1, COMMD3, GMDS, TNIP1, TCIM, SOCS6, CSTF3, NRDC, MYH6,
APOA2, NIPSNAP2, CPPED1, LARP4, MORF4L2, BABAM2, NDC1, MAPKAPK3, TALDO1, POLR2L, GSTM2, IST1, MRPS33, CTSB, COASY, THADA, COQ10B, TMEM38B, TSPAN14, LY86, CHST11, KPNA3, PGC, CNOT9, NECAB3,
GPC3, TMEM147, CCDC59, RPS12, CTNNAL1, SEPTIN6, UROS, NDUFA3, SEC61A1, SMC4, DDB2, ATRAID, RPS18, VAT1, SUPT16H, PSMG2, RAB4A, RFK, U2SURP, YARS1, NHP2, HAPSTR1, TUFM, CTNNB1, MACIR,
RIOK3, AGTPBP1, AKAP8, HLA-DRB4, PNKP, SHQ1, EEF1A1, NGLY1, RPL37, SMC5, KMT5A, LSM3, PRDX1, GDE1, GALNT10, TMEM123, TACC3, RPL6, GALK1, MRPS35, LPGAT1, LSM6, RPS13, SLC25A46, ARHGAP19,
MACROD1, UBB, MRPS22, WAPL, ASB9, MCUR1, BAG2, SUMF2, ATP6V0E2, NEK4, MRFAP1L1, PPID, TOR1AIP2, KIF14, F13A1, LIPT1, SMARCA4, RPN1, RETSAT, HSD17B12, THYN1, ARPP19, POLR2F, ZBTB32, ALG8,
SNIP1, IL2RG, IFITM2, RPS15A, ZMPSTE24, RPS15, SRSF10, METTL9, NDUFS5, COIL, PHF21A, PSMD3, USP33, RRN3, ARF1, KIF1B, APOH, DHRS4, MYBPC1, CNDP2, NPLOC4, SNRPD2, RLIG1, INPP1, ERO1A,
ZNF556, PRUNE1, UQCRQ, HNRNPM, GTF2H2C, SULT1A2, VBP1, IPO7, FZD7, ZFR, ANAPC15, SLC41A3, SSR3, TSPAN4, CDC6, MAP2K3, ANP32E, ARF5, ENO3, STOML2, ZNF518A, LACTB2, PUS1, UCK2, RPA3,
DNAJC8, ELF2, SEC16A, SNX24, ARL6IP5, PDCD6IP, CXCL8, DBF4, GFUS, SPTBN1, CPNE3, AMFR, SNF8, RPS3A, SPINK2, RPP30, CHERP, ASF1A, GSTA4, EIF4B, RPL7A, PSAT1, USP8, FBXL4, CYTH1,
GPBP1L1, UQCR10, CCT6A, CCNB2, CDA, ANXA5, CDKN2A, BPNT1, SERPINF1, TMEM106C, TSC22D4, CHUK, MED4, CDK2AP1, KIN, RPS6, RPH3AL, CDH2, FCER2, RPS8, WDR12, ADGRE1, HACD1, TAF11, PLAC8,
AURKA, VRK2, ATF5, RCHY1, GCH1, PTPN20, EIPR1, GOLGA3, PHYH, R3HDM2, MTHFD2, TBP, GCNT3, LYZ, NDUFB1, TOMM70, RPS23, CMTM6, IMPDH2, ZNF761, CEPT1, MYDGF, SFPQ, NCOA4, EXOSC8,
RPL32, ARL4A, HCFC2, SYNGR2, COMMD1, ANAPC1, FAM222B, HOOK2, FXN, DHRS11, ZEB2, ADAM10, GOLPH3, LSM5, APOC3, RPS2, ZDHHC18, RPL27, ANP32B, STX1A, PARG, PAIP1, INSL4, NMD3, MSRB2,
PIK3R4, LGALS3BP, NADK, NUDT19, ATP5F1A, RPL39, SEC22B, GGNBP2, DLGAP3, RNF114, SORD, RPN2, SLC9D1, EEIG1, ZNF226, TSFM, LARS2, CCL13, JADE1, UTP11, WTAP, PPP1CC, AZIN2, RNF4, MRPL58,
PJA2, PHB1, ARF4, DMAC2L, ZFX, DIMT1, POLR2D, EML4, BCLAF1, RFX7
